Organism: Homo sapiens
Source: Harmonizome dataset LINCS L1000 CMAP CRISPR Knockout Consensus Signatures
Set type: gene perturbation
Association: gene-gene associations by differential expression of gene A following perturbation of gene B
Measurement: gene expression by L1000 assay

Increased expression (250):
RB1 KCTD12 XPO7 DEFB1 CPVL MECOM AMDHD2 CD14 IFI30 LCN2 PLBD1 CLEC7A RNASE6 WT1 SCNN1A MUC16 ITM2C TLR4 MSLN OLR1 TSPAN8 RARRES2 FAR2 DAPK1 NFKBIE
CLEC4A SPON1 ENC1 TMT1A ZNF91 THY1 FCER1A SKAP2 DNTT LYPD1 CHP1 EVI2A CFI ZMAT3 AIF1 ADH5 SASH3 RCBTB2 ABHD4 ALAD IL18 POLE2 TADA2A DCAF10 F2R
GAS6 CTNND1 HSD11B2 MAL OTULINL IL10RB BPGM CYCS SGMS1 FGL2 MCOLN1 F13A1 ALOX5AP RSL1D1 PODXL C5AR1 EZR NCF2 ATP6V1B1 MS4A6A FXYD2 RAB11FIP1 ZKSCAN1 RGS4 OSBPL3
TJP2 DNAJA1 SLPI SMCO4 CYBB RFC2 CARHSP1 IFITM3 PCNA GALNT6 FCN1 ZSCAN31 CNPY3 SORL1 NFE2 CD86 SSR3 ARID4A PSAP PLCB1 LOXL1 BLVRB DCK PAK1 SERPINF1
FZD5 CSF1R VCAN CRK CA2 MEF2C MICB CPPED1 S100A9 KLHL27 BANK1 RBM3 ZNF430 ZFPM2 PTGIS NUBPL PRSS21 S100A2 NIP7 TCF21 CAPN2 AKAP8L FCGR2B LAPTM4B ADCY7
PHLDA2 HTATIP2 CLN5 THEMIS2 ANPEP MPP1 CAMK2N1 ATP6V0A4 F2RL1 SLC25A37 DSE OPN3 HMGA1 TNIP1 HCK FCGR2A PALLD TMEM176B CD1E KHDRBS3 SELENOP EMX2 CCNF CASP7 FECH
CHN2 SIRT3 THBS1 HSPB1 SMARCD3 SUCLA2 ASH2L PCYOX1 GJA1 KLK6 LGALS2 GATA2 RFK TIA1 CDA ITM2B ITGAL ACOT7 TNFSF4 ANXA2 CLEC11A ASRGL1 NAAA RNASET2 IFITM2
ITGAM H2AC25 GPR65 NEU1 CD4 IGFBP2 ERAP2 ZNF217 QPRT RARRES1 DCN TNFSF10 METRN RAB40B MINDY2 HTR2B SLA SULT1A1 EIF5 NREP C7 HSPA8 MS4A4A PLIN3 SLC22A4
DIPK1A IL1R1 YIPF5 MAGT1 KLK7 LILRB4 GLTP MBOAT7 LY86 LCP1 DHCR24 MYCL CDH11 SELL ZNF468 FPGS CDC42 GUK1 SCGB2A1 EVI5 CDH6 SREK1IP1 NTHL1 MED20 MPHOSPH8
ALDH3B1 CRIP1 GARRE1 CAPNS1 RCBTB1 RESF1 EIF4A3 SERPINH1 AKIP1 CHST15 GMDS SERPINB9 HLA-DQA1 BHMT2 UBE2G2 IFITM1 PSPH SP140L FKBP5 LY96 IGSF6 ARG1 DEPP1 HP SLC25A6

Decreased expression (248):
SRC, SFRP1, AZGP1, FABP4, GNG11, APOD, SERPINA3, TENT5A, TNC, TLCD3A, GPNMB, NTRK2, PCP4, TAC1, LSM5, GPM6B, MT1X, VTCN1, HPGD, CRABP1, TFPI2, FGF13, NAV2, SORBS1, TFF1,
MT1E, TGFBI, CXCL14, MT1G, CXCL5, TGFBR3, SCGB2A2, SLC75A1, GNAS, XPNPEP1, MT1M, FBN2, HEY1, MIA, XYLT1, MMP7, GLA, MT1H, GABRP, WIF1, THBS4, CHRDL1, ENTREP1, CFD, SCUBE2,
SORBS2, ANXA10, DCHS1, GOLGA8H, A2M, VWF, SYNM, TSPO, ROPN1B, SLC39A6, ADGRG6, SPOCK1, HMG20B, ELF5, KDM5A, ARNT2, CEACAM1, TP63, CYP1B1, DCLK1, NFIB, GRK5, BMP2, PPBP, SPEN,
SAT1, WDTC1, NTS, PDE8B, SOX10, SV2C, PRAME, AMIGO2, ZBTB16, ISG20, PIP, RFC5, MT1F, MLPH, MT1HL1, NIBAN1, SCGB1D2, KANK1, ANKRD10, PFDN4, STK26, GOLGA8A, TMEM158, GALC, TMEM255A,
GAREM1, CAPN6, ELAPOR1, MEOX2, AREG, ADIRF, NRN1, KCNJ16, PDHX, IRS1, NFAT5, CD44, PDZRN3, AKT3, PWP1, APOLD1, GAPDH, TFF3, COL15A1, ALCAM, UCHL1, PAX5, LGR5, COL5A2, LTF,
KCNS3, GPX2, MGP, SRPX, S100B, MAOA, ARMCX3, OFD1, CLDN5, ANGPTL2, NEBL, PLSCR3, DDX21, DNAJC12, UBR4, BASP1, ADIPOQ, TCIM, APOBEC3B, RAB38, TSPOAP1, MID1, SPAG9, PRUNE2, MINK1,
ID4, TRIM44, ACKR1, SPRY2, ATP1A2, MT2A, CREB3L2, LRP2, PLA1A, GPC4, CTSE, BTF3P11, GRIA2, PHLDA1, SLCO4A1, RHOBTB1, CDKN1A, ZMYM2, ADI1, DKK1, IKBKE, KRT14, IDO1, CDKN2A, PFKFB3,
PLCB4, CYP27B1, TFF2, PLIN1, IRS2, TG, CEP15, PENK, SASH1, CPA3, CTSK, RAMP3, HK2, SHOX2, MME, POSTN, DGKD, TAF15, DEPTOR, SIK1, CD36, SPRR3, TPSAB1, ABCB1, DKK4,
SERPINB2, PLIN2, KCNJ2, DES, NRIP3, CYFIP2, KRT23, FHL1, BEX1, GREM2, DYRK2, VAMP1, EN1, NGFR, ITIH5, LMOD1, GKN1, NOVA1, RNF4, SLC17A3, IFI6, HHEX, CAV1, LYVE1, ZZEF1,
SLC19A2, CDK11A, GNAZ, TESC, GLYAT, PF4, ZIC1, BBX, RELN, SMYD3, MEIS2, TSPAN13, PLEKHM1, PBXIP1, ATP9A, DMBT1, TNFAIP6, CYP24A1, RUNX3, CIDEC, CYP1A2, FOXJ3, ANXA1

Set: DXO
decapping exoribonuclease (NCBI Entrez Gene Database, 1797)
Link: https://ncbi.nlm.nih.gov/gene/1797
